Organism: Homo sapiens
Source: Enrichr library LINCS L1000 Chem Pert
Set type: genes differentially expressed after treatment with a drug or compound
Resource: https://clue.io/

Up-regulated or higher (168):
HLA-DMA, IFI16, RRBP1, SLC26A2, ASPN, NME3, YPEL5, ERBB2, ITM2C, CORO1B, PKP2, SELENOP, PRAF2, RETREG1, MEF2C, DECR1, TPP1, GSTA4, MMP11, TRIM22, ZCCHC24, WFDC1, SLC27A6, ATF3, GPX2,
TRIM2, OLFML3, PTP4A3, PIR, TAPBPL, PAPSS1, COLEC12, SSPN, PRKCD, ANXA4, FADS1, C1RL, BTG2, PLAAT3, PEG3, BTBD3, TSPAN8, PRAME, PBXIP1, FGFR2, SH3BGRL, WFDC2, STON1, PTGS1, GSN,
PDIA3, NUPR1, RNF128, ALDH6A1, RARRES2, EFNA1, CFI, TCEAL4, IGFBP5, CAPN3, SERPINA5, BEX1, DNAJB2, COL1A1, GABARAP, MXI1, WIPI1, SYT17, SLC35E3, CPM, SLC6A8, SVIL, TMT1A, CDK19, ASS1,
EYA2, CD55, ME2, DAB2, SULT1A2, SERPINB9, TOX, PLEKHA5, CSRP1, SH3YL1, SELENBP1, MVP, CFB, SLC67A1, IDH1, RPS4Y1, ADD3, NRCAM, MSLN, LGALS4, SYT11, QPRT, A2M, SLC24A3, GRHPR,
MTUS1, LGALS3BP, THBS2, HCFC1R1, PYGL, ORAI3, ERBB3, HSD17B4, COL21A1, MINDY1, SCNN1A, MAN2B1, CYFIP2, GULP1, MAOB, KRT19, NIPSNAP1, PLEKHB1, IFITM1, TST, RBCK1, WDR13, SPON2, ADIRF, VAT1,
ATP2B4, TNS1, SULT1C2, MEIS1, DCN, MAGED2, UBA7, SLC2A3, PSMB8, RGS1, SPATA20, CTSA, ETS2, WDR45, PDGFD, SEMA3B, RHOV, NAV2, ARMCX2, GPM6B, DARS1, SULT1A1, SCCPDH, FOXO1, BEX4,
TMEM135, FBLN1, MTSS1, SPINK1, PTN, MXRA5, MAGED1, GAS1, SPTSSA, EGFL6, DAAM2, MAF, ALDH3A2, DDR2, AGT, HSPA2, DAPK1, PLAAT4

Down-regulated or lower (144):
ALDH1A3, AMIGO2, ANPEP, BIRC5, CA2, CCL19, CCNA2, CCND1, CCNF, CD24, CD36, CDC20, CDC25A, CDC6, CDK1, CENPU, CKS1B, COL4A2, CORO1C, CSTA, CXCL1, CXCL12, CXCL8, CYP1B1, CYTL1,
DEK, DKK1, DSE, DSP, DTL, DUSP2, EFHD2, ELK3, ENC1, EPHA2, EREG, EZH2, FABP5, FCN1, FGFBP1, FHL1, FKBP11, FOSL1, G0S2, GALNT14, GINS2, GNB1, H2BC8, HBD, HBEGF,
HDGFL3, HJURP, HMGA2, HMGB2, HOXC6, HPRT1, HSPA8, HSPH1, IER3, IFRD2, IGHM, IGKC, KCNE4, KIF14, KIF18B, KIF20A, KRT5, KRT6B, KRT7, LMNB2, LPL, LTF, MAD2L1, MAFB, MARCKS,
MCM10, MCM4, MCM7, MCUR1, ME1, MLF1, MMP9, MOK, MYBPC1, NELL2, NOL3, NR1H2, NT5DC2, NUP58, PAICS, PAX5, PBK, PCLAF, PHLDA1, PHLDA2, PLAUR, PLK1, POLE2, PRC1, PRMT1,
PRPS1, PTX3, RACGAP1, RFC2, RFC3, RRM2, S100A2, S100A7, S100A8, S100A9, SACS, SCGB2A2, SDC1, SDC2, SEMA3C, SERPINB2, SLC35F2, SMC4, SMURF2, SNRPB, STK17A, STMN1, STX1A, SYNCRIP, TAL1,
TCERG1, TCL1A, TCTN1, TFPI2, TGFBR2, TM4SF1, TMPO, TNFRSF12A, TPM1, TRAC, TRIP13, TYMS, UAP1, UBE2C, UGCG, UPP1, USP1, YKT6, ZMYM2

Gene list: LJP007 A375 24H-dasatinib-3.33
